Gene set: MCF7 BARASERTIB 10UM 24H
Species: Homo sapiens
Database: Enrichr library Sciplex Drug Perturbation Signatures 2025
Set type: genes differentially expressed after treatment with a drug or compound
Resource: https://jaspar.elixir.no/

Up-regulated or higher (498):
ACSS3, HSPA1A, COPG1, IKBIP, TNFAIP8, DIAPH2, SHANK2, GDF15, FOXP1, ARHGAP32, RAB11FIP1, GNAQ, RTRAF, UBAP2, RBM6, GRHL2, PSME4, STRN, ZYX, TOB2, NPTN, COL21A1, TIMP1, FUT8, SCRN1,
FOXO1, TMSB10, ZFR, PNPLA8, TASP1, CHPF, LGALS3, SPPL3, MSI2, NACC2, USP32, ERCC6, FBXO22, UBE2H, ATRNL1, ZBTB10, LGALS12, PHF12, ARIH1, CDC42BPB, TEAD1, PCSK2, HSPA4L, BAZ2A, MAN1A2,
DNMBP, JMJD1C, GLCCI1, MMP12, BAG1, PLD3, ARHGAP24, RAPGEF1, GNS, TACC1, DOCK9, RARA, VGLL4, VCP, MAD1L1, SYT1, CADPS2, FXYD3, CLTC, RAB31, GAPDH, EXOC4, KCNAB2, PLXDC2, FCHSD2,
PRICKLE2, TCF12, VMP1, ABAT, CLDN4, MBNL2, UBE2E2, CCSER1, CDK8, BCL2L1, ERP44, PHF14, ITCH, MIA3, MPP2, AK8, TAF1, BCAS3, NEDD4, ACBD3, LTBP1, AHNAK, DAG1, PRKG1, LATS2,
ASS1, GLS2, SYNGAP1, MAP3K1, NDE1, TYW1, ITPKC, DNM3, MCU, STK38, FAM219A, ZSWIM6, OXSR1, TRAPPC6B, C1D, ADNP, PURA, GINS1, FOXN3, PTPN12, ASTN2, TXNRD1, STARD10, TUT7, ZDHHC20,
HNRNPC, HSPH1, CCNY, RPS17, TNRC18, KRT18, SLC44A2, DCUN1D1, S100A10, BICD1, SRGAP1, USP8, DAPK3, MALRD1, GALNT2, MDGA2, TMEM64, DIP2B, ZNF804B, TBC1D5, MCC, FBXW11, TRRAP, REV3L, LRCH3,
MDM2, ACTN1, IQCB1, SPTSSB, BAIAP2L1, PPP4R3A, MAPKAPK2, SLC39A6, PCDHB16, RALGAPA1, DPM2, ROBO1, AGFG1, ZBTB11, GNA14, TIGAR, SNX6, SESN1, GNAS, CRK, DHCR7, AKT1, EEF1A2, ERG28, FNBP1,
FASN, DSTN, PIK3C2B, ZNF407, PTPRE, BCAS4, OSGIN2, MDK, SLC9A1, CYFIP2, FBXW7, ABHD17B, CAPN8, PPDPF, COPA, GREB1L, ALDH5A1, RFX3, PHACTR2, B3GALNT2, CASK, EEIG1, ZNF638, TGFB2, RASEF,
HELZ, RHOD, DNAJC2, CCNYL1, SNX13, B4GALT1, GTF2F2, FAM107B, MLLT3, REEP3, THSD4, KRT8, CCN5, CTTN, PANK1, LRP10, CDR2, INPP4B, MYO6, ABCC3, ELOVL5, COBL, ELF3, NBEA, FBH1,
PACRGL, RFX7, CLASP1, ASXL2, ZMAT3, PPP6R2, SNTB2, ATOSA, MBD5, RRM2B, AURKA, FOXO3, CD81, PRKCH, NMD3, TRAF3, GTF2I, SAMD12, PLIN3, SLC38A2, RPL37A, DYNC1LI2, ZNF346, MMAB, WAPL,
GAN, CERS6, SLC22A23, ARID2, BCL6, OSBPL10, USP34, SUSD6, SPIDR, BTBD7, COX6C, PDE7A, ABCA12, COPZ1, PPM1B, TMEM164, AHDC1, SLC39A11, OTUD7B, CD59, BZW1, KDM4B, RAD23B, SPINT2, TLK2,
ALCAM, MED13L, DLGAP4, RAB2A, SLC16A6, CELF1, CXXC5, CELSR2, MYO1E, CAP1, COMMD10, HMGCR, SRBD1, RCL1, MYL6, MAP2K5, DSPP, PTPRK, GMDS, FAM234A, UBA52, TNFRSF10B, ZMYM5, IRF2BPL, SGMS1,
FOXK1, S100A13, PPP2R5E, DTNA, PPM1D, CCDC6, DNAJB14, HS3ST3A1, ST6GALNAC2, RPL19, COP1, SEPTIN9, SPRED2, BTBD9, CAMK1D, NELFA, SECISBP2L, KRT19, SUMO2, IGSF1, SCD, CPPED1, TSC22D2, SYTL2, UBE2G1,
AAK1, GSPT1, MAN2A1, GSN, MGP, ARID3A, GALNT1, NCOA3, DHRS7, ZSWIM8, PRSS8, INVS, DLG1, WDR11, DGCR2, CAPN1, KSR1, CEACAM5, PLCD3, TENM3, ROCK1, WDR70, MEIS1, BCAS1, GCLC,
TFAP2C, SKIL, CENPP, MRS2, ERC2, DKK1, LITAF, RBM47, AVEN, RDX, CAMK2G, MYOF, SUCO, TMCC1, EXT1, WDR12, TMED10, RAB1A, GART, GRK4, CA2, ARHGAP12, RPTOR, DEPTOR, PACS1,
CCNI, FDPS, SNRNP40, NOA1, SERINC3, DPP7, RPS16, PPL, APTX, FRK, RASSF3, LMX1B, ABL2, UBE2D3, GRINA, EEF2K, DOCK5, NPLOC4, KITLG, CALCR, ZDHHC4, CLTB, BASP1, SLC25A29, RPS27,
STAT3, ABCC5, MTCH2, MAP3K14, HSPB1, CNKSR3, INO80D, SIK2, TNKS2, ACER2, TRAK1, TTC7A, ARID5B, CAMK2D, WIPF1, ZDHHC14, ATP2B4, KDM4C, TLK1, CD44, SLC38A9, SRPK2, PRKCI, NPAS3, RIC1,
TLE1, RPL39, LPGAT1, GCH1, ADAM10, BMPR2, NPC2, PIK3CB, ARL15, ANKRD27, EMC3, DENND1A, EIF4G3, CLIP1, NCOR2, VAV2, ANKRD13D, CUX1, MACROD1, JAK2, DCAF5, POC5, SNX27, LMBR1, PRPF38B,
NRP1, PSD3, DNAJA1, RANBP10, AK3, SYT12, DDB2, ST3GAL1, INTS6, ITSN2, EIF4EBP1, ANK3, CLCN3, KIAA1217, WDR20, BAX, ATRX, GSK3B, WNK1, ABTB2, BICDL1, ATP11C, WWP1, CCND3, PDS5B,
HACD2, CDPF1, TBC1D8, MAP2K4, ZFYVE28, CUEDC1, RBPJ, ARHGEF3, PPP2R3A, RPS28, SNX14, ELP4, DCLK1, MYCBP2, MYH10, FHIT, RPS23, ZNF609, LYPD6B, GPBP1, NAV1, NDUFS5, ATAD2B

Down-regulated or lower (500):
ABHD12, ACTN4, ADAMTS19, ADAR, ADCY1, ADCY9, AFAP1, AFF4, AGAP1, AGO2, AGR2, AHCTF1, AHCYL2, AKAP13, ALG8, ANAPC5, ANKFY1, ANKRD11, ANKRD17, ANKRD50, ANKS1B, ANO10, ANP32A, ANP32B, AP2M1,
AP2S1, APBB2, APPBP2, APRT, AREG, ARFGEF3, ARMC9, ARPC2, ARSG, ARTN, ATAD2, ATP2B1, BCAP31, BCLAF1, BCR, BICRAL, BLVRB, BMP7, BPTF, BRAF, BRCA1, BRCA2, BRIP1, BSG, BTN3A3,
BTRC, CA8, CALR, CALU, CANX, CAPZB, CBX3, CBX5, CCDC170, CCDC88C, CCND1, CCT2, CD24, CD9, CDC73, CDK5RAP2, CDV3, CELSR1, CENPF, CENPN, CEP350, CFAP44, CFDP1, CGGBP1, CHD3,
CHD4, CHD6, CHLSN, CLIC4, CLSTN2, CMIP, COA1, COX7A2, COX8A, CPA6, CPSF6, CREBBP, CSDE1, CSNK2A2, CTBP2, CTCF, CTNND2, CTSD, CYB561, CYRIB, DCAF7, DCP2, DDX42, DDX46, DDX56,
DDX6, DHDDS, DHTKD1, DICER1, DIDO1, DNAJC22, DNASE2, DNM2, DOCK1, DPP8, DPY19L4, DSCAM, DYNC2I1, DYRK1A, ECE1, EEA1, EFTUD2, EIF2AK2, EIF3B, EIF4G1, ELAPOR1, EMP2, ENAH, ENO1, EPB41,
EPCAM, EPRS1, ESYT1, FAF1, FAM13B, FANCA, FANCC, FARS2, FKBP4, FLNA, FLOT2, FOXK2, FTH1, GABPB2, GALNT15, GATA3, GATAD2A, GFRA1, GLG1, GNA11, GNA12, GNGT1, GOLGB1, GPC6, GPHN,
GRB2, GREB1, GRTP1, H2AZ2, H3-3B, H4C3, HADHA, HDGFL3, HDLBP, HIF1A, HIP1, HIPK2, HLTF, HMCN1, HMGB1, HMGN1, HNRNPD, HNRNPR, HNRNPU, HSF1, HSP90AA1, HSP90AB1, HSP90B1, HSPA5, HSPD1,
IDH2, IFI6, IGFBP5, ILF3, INPP5F, IQCE, IQGAP1, IRS1, ISG15, ITGB1, ITGB4, IVD, JARID2, KAT6B, KDM2A, KDM4A, KIF20B, KLHL23, KMT2C, KNL1, KNOP1, KPNA3, KPNB1, KRIT1, LARGE1,
LARS1, LDAH, LDLRAD4, LGALS3BP, LRIF1, LRIG1, LRP1B, LRPPRC, LSM14A, LY6E, MAGED2, MAN1A1, MAPK8, MBTD1, MBTPS1, MDM4, MEF2A, METTL16, METTL2A, MGA, MIS18BP1, MKI67, MKLN1, MLEC, MLXIP,
MPHOSPH10, MPRIP, MSH2, MTA3, MTDH, MUC1, MYADM, MYB, MYBL1, NAA25, NBEAL1, NCAPD2, NCAPG2, NCKAP5, NDC1, NEBL, NECAB1, NHP2, NOL11, NOLC1, NONO, NOP56, NOP58, NOTCH2, NPDC1,
NR2C2, NR2F2, NRCAM, NRDC, NRIP1, NSMCE2, NT5C3A, NUCKS1, NUP153, NUP160, NUP205, NXNL2, OFD1, OGA, OLA1, OPA3, P4HB, PA2G4, PABPC1, PARD3B, PARD6B, PARP14, PBRM1, PBX1, PBX3,
PCDH7, PCLO, PCNT, PDCD11, PDIA3, PDIA4, PDS5A, PDZRN3, PEDS1, PGR, PHB1, PIGN, PIGU, PIK3R1, PIP4K2A, PITPNC1, PKN2, PLEC, PLEKHA7, PMEPA1, POLK, POLR1A, POTEF, PPFIA1, PPM1G,
PRKAR1B, PRKDC, PRKRIP1, PRPF6, PRR11, PSMB2, PSMD6, PSMD8, PSME1, PSPC1, PTMA, PTPRF, PTRH2, PUM1, PXDN, R3HDM2, RAB11FIP3, RAB22A, RABL6, RACK1, RANBP9, RBBP7, RBM10, RBM39, RBPMS,
REEP5, RERE, RFC3, RFWD3, RHOBTB3, RMND1, RMND5B, RNASE1, RNF216, RNGTT, RPL7A, RPL8, RPLP0, RPLP1, RPLP2, RPN1, RPS18, RPS5, RPS6, RPS6KA5, RPS8, RRP1B, RSF1, RSL1D1, RTN4RL1,
RUNX1, RYBP, SACK1B, SASH1, SBNO1, SCAMP3, SCUBE2, SDK1, SENP5, SEPTIN6, SERBP1, SET, SEZ6L2, SFXN2, SHISA9, SHROOM2, SIDT1, SIK3, SIKE1, SKA2, SKIC3, SLC1A5, SLC24A3, SLC25A13, SLC25A26,
SLC38A1, SLC7A1, SMARCC1, SMARCC2, SMC1A, SMC4, SMC5, SMCHD1, SMIM14, SMURF2, SMYD3, SNRPB, SON, SORT1, SPAG9, SQLE, SREBF1, SRGAP2, SRRM1, SRRM2, SS18L1, SSBP2, SSR1, SSR2, ST8SIA4,
STAG2, STARD13, STAT1, STK24, SULF2, SUPT16H, SVIL, SYAP1, SYCP2, SYNE2, TAF15, TAF1D, TASOR2, TATDN1, TBC1D9, TCF25, TET2, TFDP2, TFF1, THBS1, THOC2, THRAP3, THRB, TIAM1, TLN1,
TM2D1, TM7SF2, TMBIM6, TMED9, TMPO, TMPRSS4, TNRC6A, TOGARAM1, TOP6BL, TOPBP1, TP53, TPBG, TPD52, TPM4, TPR, TPX2, TRA2A, TRIM37, TRIP11, TRIP12, TUBD1, TUG1, TXNIP, UBB, UBE2D2,
UBE3A, UBE3C, UBE4B, UBR4, UBR5, UBTF, UGDH, UGGT1, UPF2, URI1, USP25, USP37, USP7, UVRAG, VAPA, VAPB, VDAC2, VPS13B, WAC, WASF2, WDR73, WDR83OS, WIPF2, WIPI2, WWC2,
WWOX, XBP1, XPO1, XPO4, XPO5, XRCC5, XRCC6, YAP1, YWHAE, YWHAZ, ZBTB7A, ZC3H13, ZDHHC12, ZHX2, ZHX3, ZKSCAN1, ZMYND8, ZNF217, ZNF282, ZNF292, ZNF518A, ZNF652, ZNF710, ZNF736, ZZZ3
